Organism: Homo sapiens
Source: Harmonizome dataset Tahoe Therapeutics Tahoe 100M Perturbation Atlas
Set type: drug perturbation
Association: gene-drug perturbation associations by differential expression of gene following drug perturbation
Measurement: gene expression by RNA-seq

Increased expression (100):
- FNDC3B (fibronectin type III domain containing 3B)
- GAPDH (glyceraldehyde-3-phosphate dehydrogenase)
- FMNL2 (formin like 2)
- MACF1 (microtubule actin crosslinking factor 1)
- ZSWIM6 (zinc finger SWIM-type containing 6)
- SLC38A2 (solute carrier family 38 member 2)
- ERO1A (endoplasmic reticulum oxidoreductase 1 alpha)
- ITGA2 (integrin subunit alpha 2)
- DST (dystonin)
- NDRG1 (N-myc downstream regulated 1)
- HMGA2 (high mobility group AT-hook 2)
- BICD1 (BICD cargo adaptor 1)
- LOC112694756 (uncharaterized LOC112694756)
- ITGB1 (integrin subunit beta 1)
- ZBTB20 (zinc finger and BTB domain containing 20)
- LMO7 (LIM domain 7)
- PALM2AKAP2 (PALM2 and AKAP2 fusion)
- INTS6 (integrator complex subunit 6)
- KCNMA1 (potassium calcium-activated channel subfamily M alpha 1)
- HSP90AA1 (heat shock protein 90 alpha family class A member 1)
- TUBB4B (tubulin beta 4B class IVb)
- ABTB2 (ankyrin repeat and BTB domain containing 2)
- PRKCA (protein kinase C alpha)
- SAMD4A (sterile alpha motif domain containing 4A)
- FNDC3A (fibronectin type III domain containing 3A)
- TPI1 (triosephosphate isomerase 1)
- IGFBP3 (insulin like growth factor binding protein 3)
- DLGAP4 (DLG associated protein 4)
- FLNA (filamin A)
- SMAD3 (SMAD family member 3)
- ACTN1 (actinin alpha 1)
- RNASEH2A (ribonuclease H2 subunit A)
- PCED1B (PC-esterase domain containing 1B)
- FTH1 (ferritin heavy chain 1)
- DPYD (dihydropyrimidine dehydrogenase)
- TRA2A (transformer 2 alpha homolog)
- RNF217 (ring finger protein 217)
- JARID2 (jumonji and AT-rich interaction domain containing 2)
- NFAT5 (nuclear factor of activated T cells 5)
- EGFR (epidermal growth factor receptor)
- SVIL (supervillin)
- SLCO4A1 (solute carrier organic anion transporter family member 4A1)
- LAMA5 (laminin subunit alpha 5)
- CD55 (CD55 molecule (Cromer blood group))
- AREG (amphiregulin)
- LPP (LIM domain containing preferred translocation partner in lipoma)
- CSNK1A1 (casein kinase 1 alpha 1)
- DDX5 (DEAD-box helicase 5)
- VEGFA (vascular endothelial growth factor A)
- PRR16 (proline rich 16)
- NSD1 (nuclear receptor binding SET domain protein 1)
- BCAR3 (BCAR3 adaptor protein, NSP family member)
- POTEF (POTE ankyrin domain family member F)
- SATB2 (SATB homeobox 2)
- HILPDA (hypoxia inducible lipid droplet associated)
- TUBB (tubulin beta class I)
- ITGA3 (integrin subunit alpha 3)
- KLF12 (KLF transcription factor 12)
- ATXN1 (ataxin 1)
- TTC19 (tetratricopeptide repeat domain 19)
- DDX17 (DEAD-box helicase 17)
- NR4A3 (nuclear receptor subfamily 4 group A member 3)
- HIVEP2 (HIVEP zinc finger 2)
- SQSTM1 (sequestosome 1)
- PTMS (parathymosin)
- ATXN7 (ataxin 7)
- RASAL2 (RAS protein activator like 2)
- DCBLD2 (discoidin, CUB and LCCL domain containing 2)
- ENO1 (enolase 1)
- HSPA8 (heat shock protein family A (Hsp70) member 8)
- KIAA1671 (KIAA1671)
- TBC1D22A (TBC1 domain family member 22A)
- SYNJ2 (synaptojanin 2)
- STEAP3 (STEAP3 metalloreductase)
- LOC102724023 (glutamine amidotransferase class 1 domain containing 3B)
- HERC4 (HECT and RLD domain containing E3 ubiquitin protein ligase 4)
- CD44 (CD44 molecule (IN blood group))
- IRAK2 (interleukin 1 receptor associated kinase 2)
- DIP2B (DIP2 acetate--CoA ligase B (putative))
- SYNE2 (spectrin repeat containing nuclear envelope protein 2)
- IRF1 (interferon regulatory factor 1)
- TRPC1 (transient receptor potential cation channel subfamily C member 1)
- PMEPA1 (prostate transmembrane protein, androgen induced 1)
- SKIL (SKI like proto-oncogene)
- CMIP (c-Maf inducing protein)
- MYOF (myoferlin)
- TUBA1C (tubulin alpha 1c)
- LAMB1 (laminin subunit beta 1)
- SEMA3C (semaphorin 3C)
- TXNIP (thioredoxin interacting protein)
- TBC1D8 (TBC1 domain family member 8)
- ATP1B3 (ATPase Na+/K+ transporting subunit beta 3)
- PRSS23 (serine protease 23)
- SMIM44 (small integral membrane protein 44)
- UACA (uveal autoantigen with coiled-coil domains and ankyrin repeats)
- CEMIP2 (cell migration inducing hyaluronidase 2)
- QKI (QKI, KH domain containing RNA binding)
- PCDH7 (protocadherin 7)
- ADM (adrenomedullin)
- BASP1 (brain abundant membrane attached signal protein 1)

Decreased expression (100):
- TAF1D (TATA-box binding protein associated factor, RNA polymerase I subunit D)
- PTMA (prothymosin alpha)
- SMYD3 (SET and MYND domain containing 3)
- GOLGA4 (golgin A4)
- ANKRD28 (ankyrin repeat domain 28)
- HSPA5 (heat shock protein family A (Hsp70) member 5)
- DSCAM (DS cell adhesion molecule)
- TAS2R14 (taste 2 receptor member 14)
- VIM (vimentin)
- AP3B1 (adaptor related protein complex 3 subunit beta 1)
- TPT1 (tumor protein, translationally-controlled 1)
- CANX (calnexin)
- RPS27A (ribosomal protein S27a)
- NAP1L1 (nucleosome assembly protein 1 like 1)
- NIPBL (NIPBL cohesin loading factor)
- OSMR (oncostatin M receptor)
- SMC4 (structural maintenance of chromosomes 4)
- GNAS (GNAS complex locus)
- ZNF292 (zinc finger protein 292)
- RBM39 (RNA binding motif protein 39)
- PICALM (phosphatidylinositol binding clathrin assembly protein)
- KANSL1 (KAT8 regulatory NSL complex subunit 1)
- BIRC6 (baculoviral IAP repeat containing 6)
- HNRNPH1 (heterogeneous nuclear ribonucleoprotein H1)
- CALU (calumenin)
- MBD5 (methyl-CpG binding domain protein 5)
- TBC1D5 (TBC1 domain family member 5)
- RPL4 (ribosomal protein L4)
- UBC (ubiquitin C)
- NUCKS1 (nuclear casein kinase and cyclin dependent kinase substrate 1)
- COG5 (component of oligomeric golgi complex 5)
- PPFIA1 (PPFI scaffold protein A1)
- POLR2A (RNA polymerase II subunit A)
- AKAP12 (A-kinase anchoring protein 12)
- DIAPH3 (diaphanous related formin 3)
- KIAA1328 (KIAA1328)
- AP2B1 (adaptor related protein complex 2 subunit beta 1)
- SNX14 (sorting nexin 14)
- DLG1 (discs large MAGUK scaffold protein 1)
- MAPKAP1 (MAPK associated protein 1)
- DDX46 (DEAD-box helicase 46)
- ERCC6L2 (ERCC excision repair 6 like 2)
- ZC3HAV1 (zinc finger CCCH-type containing, antiviral 1)
- NPM1 (nucleophosmin 1)
- FNIP1 (folliculin interacting protein 1)
- RPLP1 (ribosomal protein lateral stalk subunit P1)
- ECT2 (epithelial cell transforming 2)
- LRRFIP2 (LRR binding FLII interacting protein 2)
- PDCD6IP (programmed cell death 6 interacting protein)
- PHIP (PHIP subunit of CUL4-Ring ligase complex)
- PNISR (PNN interacting serine and arginine rich protein)
- FBXL2 (F-box and leucine rich repeat protein 2)
- TPX2 (TPX2 microtubule nucleation factor)
- DEK (DEK proto-oncogene)
- NF1 (neurofibromin 1)
- ANLN (anillin, actin binding protein)
- RPS8 (ribosomal protein S8)
- H3-3B (H3.3 histone B)
- HSP90B1 (heat shock protein 90 beta family member 1)
- RPL23 (ribosomal protein L23)
- RPS13 (ribosomal protein S13)
- RNF169 (ring finger protein 169)
- ARID4B (AT-rich interaction domain 4B)
- SAFB (scaffold attachment factor B)
- CBFA2T2 (CBFA2/RUNX1 partner transcriptional co-repressor 2)
- XRN2 (5'-3' exoribonuclease 2)
- TM4SF1 (transmembrane 4 L six family member 1)
- KMT2A (lysine methyltransferase 2A)
- WDR45B (WD repeat domain 45B)
- TNPO1 (transportin 1)
- RAB1A (RAB1A, member RAS oncogene family)
- ARB2A (ARB2 cotranscriptional regulator A)
- CLINT1 (clathrin interactor 1)
- CELF1 (CUGBP Elav-like family member 1)
- SIPA1L3 (signal induced proliferation associated 1 like 3)
- PRP4K (pre-mRNA processing factor kinase PRP4K)
- ZC3H12B (zinc finger CCCH-type containing 12B)
- TUT4 (terminal uridylyl transferase 4)
- SRPK2 (SRSF protein kinase 2)
- ARPC2 (actin related protein 2/3 complex subunit 2)
- SETD5 (SET domain containing 5)
- RRBP1 (ribosome binding protein 1)
- CFDP1 (chromatin remodeling protein CFDP1)
- CEP95 (centrosomal protein 95)
- AOPEP (aminopeptidase O (putative))
- DYNC2H1 (dynein cytoplasmic 2 heavy chain 1)
- HM13 (histocompatibility minor 13)
- RFC3 (replication factor C subunit 3)
- RPL26 (ribosomal protein L26)
- COPB1 (coat protein complex I subunit beta 1)
- NOP58 (NOP58 ribonucleoprotein)
- PPP2CA (protein phosphatase 2 catalytic subunit alpha)
- CREBRF (CREB3 regulatory factor)
- RSRC2 (arginine and serine rich coiled-coil 2)
- RPL30 (ribosomal protein L30)
- GOSR1 (golgi SNAP receptor complex member 1)
- LCORL (ligand dependent nuclear receptor corepressor like)
- FBXO34 (F-box protein 34)
- DENND4A (DENN domain containing 4A)
- NUP98 (nucleoporin 98 and 96 precursor)

Gene list: Docetaxel_SW 1271
Docetaxel perturbation in SW 1271 cell line (Tahoe Therapeutics)
